# BRD-A11702965_230752_MCF7_24.0_h_10.0_um

Organism: Homo sapiens
Source: Harmonizome dataset LINCS L1000 CMAP Signatures of Differentially Expressed Genes for Small Molecules
Set type: small molecule perturbation
Association: gene-small molecule associations by differential expression of gene following small molecule perturbation
Measurement: gene expression by L1000 assay

Increased expression (143):
1060P11.3, A2M, ABCA1, ADD3, ADGRF5, AEBP1, AHCYL1, ALDH5A1, ARHGDIB, ASPN, BLNK, CADM1, CALD1, CASP10, CAV1, CAV2, CCN1, CCN2, CCND2, CDC42BPA, CFD, CKB, CLC, CLEC2B, COL11A1,
COL1A2, COL4A5, COL5A2, COL6A1, COL6A2, COLEC12, CPA3, CPB1, CPD, CPE, CXADR, CXCL10, CXCL11, CXCL9, DCN, DKK3, DPYSL3, EIF5A, EMP1, EPB41L3, ERBB4, EREG, FBN1, FBXL7, FGFR3,
FHL1, FILIP1L, FN1, GAGE3, GASK1B, GBP1, GPM6A, GPNMB, GPR37, HBB, HCAR3, HLA-B, HLA-DQA1, HMGN4, HOPX, HSD17B6, HSP90B1, ID1, ID4, IGF2BP3, IGFBP5, IGFBP7, IQGAP1, JCAD, LDHB,
LEF1, LIMCH1, LMO3, LRRC17, MAGEA12, MAGEA3, MAGEA6, MAOA, MDFIC, MEF2C, MEIS2, MFN2, MSLN, MSN, MT1E, MXRA5, NCAM1, NIBAN1, NID1, NLRP2, NR2F1, NR3C1, P3H2, PCK1, PCP4,
PCSK1, PEG10, PEG3, PLS3, PNMA8A, PRKACB, PRKAR2B, RBP4, RCBTB2, RFTN1, RGCC, RRS1, SCARB2, SERPING1, SHC1, SLC14A1, SLCO3A1, SMARCA1, SMC1A, SNX10, SORL1, SPARC, SPARCL1, ST18, STC1,
STON1, SULF1, TFPI2, THBS2, THY1, TLR4, TMEM158, TRHDE, TSPAN12, VAMP1, VCAN, VGLL1, VIM, VTCN1, WNT5A, WSB1, XIST, ZBED2

Decreased expression (128):
ABCF3 AKR1B10 ALCAM ALDH3A1 ANP32B APPBP2 AQP3 ARL6IP1 ARMCX6 AURKA BAG3 BAMBI BCAS3 C2CD5 CA12 CALM1 CALML5 CCNA2 CCT4 CD59 CDC123 CDC20 CDC42EP4 CDK6 CDKN1B
CDKN3 CNOT7 CRK CSK CXCL14 CYP1B1 DAZAP2 DCPH1 DDX3Y DEFB1 DKK1 EEF1D EIF1AY EIF4B ESR1 ETNK1 FABP5 FHL2 FOXJ3 GALNT6 GATA3 GCH1 GDI2 GLOD4 GTPBP8
HSPA14 HSPA1A HSPA8 IDI1 IGF1R IGFBP4 IMPDH2 JMJD6 JPT1 KDM5D KRT10 KRT14 KRT6B KYNU LTF MCAM MIA MLPH MRPS30 MYBPC1 NIT2 NPY NQO1 NR2F2 NRIP1
NUP62 PARP2 PCNA PFDN4 PFKP PLK1 PNP POLE2 PPM1D PROM1 PRPF4 PRSS23 PSMB1 PUF60 RAB22A RAE1 RET RFK RPL36AL RPP38 RPS11 RPS4Y1 SCAND1 SERPINB3 SFN
SFPQ SHLD2 SLC39A6 SLC3A2 SLC7A1 SPDEF SUV39H1 TBP TCN1 TCP1 TEX10 TFAM TFF1 TIMM9 TM4SF1 TMPO TNPO1 TRIAP1 TSKU TSPYL5 TXNDC9 UBE2C UBE2S UGCG USP22
USP7 XBP1 YWHAE
